Organism: Homo sapiens
Source: Harmonizome dataset LINCS L1000 CMAP Signatures of Differentially Expressed Genes for Small Molecules
Set type: small molecule perturbation
Association: gene-small molecule associations by differential expression of gene following small molecule perturbation
Measurement: gene expression by L1000 assay

Increased expression (48):
- WASF3 (WASP family member 3)
- RPS11 (ribosomal protein S11)
- MGP (matrix Gla protein)
- STC2 (stanniocalcin 2)
- IGFBP4 (insulin like growth factor binding protein 4)
- SFRP1 (secreted frizzled related protein 1)
- AMDHD2 (amidohydrolase domain containing 2)
- TM4SF1 (transmembrane 4 L six family member 1)
- FRZB (frizzled related protein)
- MMP7 (matrix metallopeptidase 7)
- EVL (Enah/Vasp-like)
- OLFM4 (olfactomedin 4)
- PPP1R3C (protein phosphatase 1 regulatory subunit 3C)
- FOS (Fos proto-oncogene, AP-1 transcription factor subunit)
- TCN1 (transcobalamin 1)
- LOC100505650
- SERPINA3 (serpin family A member 3)
- TACSTD2 (tumor associated calcium signal transducer 2)
- CDKN2A (cyclin dependent kinase inhibitor 2A)
- CREB3L2 (cAMP responsive element binding protein 3 like 2)
- IL13RA2 (interleukin 13 receptor subunit alpha 2)
- DLK1 (delta like non-canonical Notch ligand 1)
- UGT2B28 (UDP glucuronosyltransferase family 2 member B28)
- TNFSF10 (TNF superfamily member 10)
- STC1 (stanniocalcin 1)
- KRT23 (keratin 23)
- STAMBP (STAM binding protein)
- SLC2A10 (solute carrier family 2 member 10)
- SLPI (secretory leukocyte peptidase inhibitor)
- GABRP (gamma-aminobutyric acid type A receptor subunit pi)
- KRT19 (keratin 19)
- CRYAB (crystallin alpha B)
- SOX9 (SRY-box transcription factor 9)
- CD24 (CD24 molecule)
- MPPED2 (metallophosphoesterase domain containing 2)
- VGLL1 (vestigial like family member 1)
- KLK5 (kallikrein related peptidase 5)
- 1060P11.3
- PELI1 (pellino E3 ubiquitin protein ligase 1)
- RPL39L (ribosomal protein L39 like)
- EMP3 (epithelial membrane protein 3 (MAM blood group))
- SERPINE2 (serpin family E member 2)
- RPS4Y1 (ribosomal protein S4 Y-linked 1)
- HSPB8 (heat shock protein family B (small) member 8)
- CYP1B1 (cytochrome P450 family 1 subfamily B member 1)
- ST6GALNAC2 (ST6 N-acetylgalactosaminide alpha-2,6-sialyltransferase 2)
- SLC6A14 (solute carrier family 6 member 14)
- DKK1 (dickkopf Wnt signaling pathway inhibitor 1)

Decreased expression (64):
- ABCC4 (ATP binding cassette subfamily C member 4 (PEL blood group))
- ABCG1 (ATP binding cassette subfamily G member 1)
- ADAMDEC1 (ADAM like decysin 1)
- ADH1B (alcohol dehydrogenase 1B (class I), beta polypeptide)
- AMIGO2 (adhesion molecule with Ig like domain 2)
- CASP7 (caspase 7)
- CCL5 (C-C motif chemokine ligand 5)
- CD52 (CD52 molecule)
- COL10A1 (collagen type X alpha 1 chain)
- COL5A1 (collagen type V alpha 1 chain)
- COL5A2 (collagen type V alpha 2 chain)
- CST1 (cystatin SN)
- CTSD (cathepsin D)
- CXCL9 (C-X-C motif chemokine ligand 9)
- DEGS1 (delta 4-desaturase, sphingolipid 1)
- DHRS3 (dehydrogenase/reductase 3)
- EFNB2 (ephrin B2)
- ENC1 (ectodermal-neural cortex 1)
- EPHA4 (EPH receptor A4)
- FBXO28 (F-box protein 28)
- FPGS (folylpolyglutamate synthase)
- FTH1 (ferritin heavy chain 1)
- GAS1 (growth arrest specific 1)
- GMFG (glia maturation factor gamma)
- GOLM1 (golgi membrane protein 1)
- GPATCH2 (G-patch domain containing 2)
- GREM1 (gremlin 1, DAN family BMP antagonist)
- HMG20B (high mobility group 20B)
- HOPX (HOP homeobox)
- HOXB7 (homeobox B7)
- HSPA4 (heat shock protein family A (Hsp70) member 4)
- IGKV1-5 (immunoglobulin kappa variable 1-5)
- IL7R (interleukin 7 receptor)
- IRS2 (insulin receptor substrate 2)
- KCNE4 (potassium voltage-gated channel subfamily E regulatory subunit 4)
- KLRK1 (killer cell lectin like receptor K1)
- LOX (lysyl oxidase)
- LRRC15 (leucine rich repeat containing 15)
- MAFF (MAF bZIP transcription factor F)
- MDK (midkine)
- MS4A12 (membrane spanning 4-domains A12)
- NELL2 (neural EGFL like 2)
- NNMT (nicotinamide N-methyltransferase)
- NR4A2 (nuclear receptor subfamily 4 group A member 2)
- NUAK1 (NUAK family kinase 1)
- NVL (nuclear VCP like)
- NXN (nucleoredoxin)
- PHLDA2 (pleckstrin homology like domain family A member 2)
- POSTN (periostin)
- PSD3 (pleckstrin and Sec7 domain containing 3)
- RGS1 (regulator of G protein signaling 1)
- SCG5 (secretogranin V)
- SELENBP1 (selenium binding protein 1)
- SERPINI1 (serpin family I member 1)
- SLC2A3 (solute carrier family 2 member 3)
- SOX11 (SRY-box transcription factor 11)
- SPINK1 (serine peptidase inhibitor Kazal type 1)
- SULF1 (sulfatase 1)
- THBS1 (thrombospondin 1)
- TMEM97 (transmembrane protein 97)
- TNFSF4 (TNF superfamily member 4)
- TOX3 (TOX high mobility group box family member 3)
- TRIB2 (tribbles pseudokinase 2)
- XIST (X inactive specific transcript)

Gene list: BRD-K59184148_SB-216763_PC3_24_h_0.04_um
